# AE-05-CB45_1uM

Organism: Homo sapiens
Source: Harmonizome dataset NIBR DRUG-seq U2OS MoA Box Gene Expression Profiles
Set type: drug perturbation
Association: gene-drug perturbation associations by differential expression of gene following drug perturbation
Measurement: gene expression by RNA-seq

Dose=1uM, Tubastatin A, Histone deacetylase-6 inhibitor;HDAC 6/8 targeting HDAC6 (Novartis, 49850262)

Increased expression (28):
- CD151 (CD151 molecule (Raph blood group))
- SERTAD1 (SERTA domain containing 1)
- TIMP1 (TIMP metallopeptidase inhibitor 1)
- RPL8 (ribosomal protein L8)
- LGALS1 (galectin 1)
- THOC6 (THO complex subunit 6)
- HSP90AA1 (heat shock protein 90 alpha family class A member 1)
- NDUFA11 (NADH:ubiquinone oxidoreductase subunit A11)
- GSTP1 (glutathione S-transferase pi 1)
- URGCP-MRPS24 (URGCP-MRPS24 readthrough)
- NSMCE1 (NSE1 component of SMC5/6 complex)
- CDC20 (cell division cycle 20)
- LSM7 (LSM7 homolog, U6 small nuclear RNA and mRNA degradation associated)
- MAGED1 (MAGE family member D1)
- MRPL41 (mitochondrial ribosomal protein L41)
- MED24 (mediator complex subunit 24)
- PTRHD1 (peptidyl-tRNA hydrolase domain containing 1)
- TMEM258 (transmembrane protein 258)
- C19orf33 (chromosome 19 open reading frame 33)
- LGALS3BP (galectin 3 binding protein)
- C19orf81 (chromosome 19 open reading frame 81)
- UBB (ubiquitin B)
- SH2D4B (SH2 domain containing 4B)
- C12orf57 (chromosome 12 open reading frame 57)
- RPP21 (ribonuclease P subunit p21)
- RHOG (ras homolog family member G)
- IMPDH2 (inosine monophosphate dehydrogenase 2)
- CRTAP (cartilage associated protein)

Decreased expression (31):
YBX3 CLTCL1 KANSL1 ENC1 EDIL3 LIMD1 MAGEA12 CDK10 CDK11B GBA2 GLS2 ALAD CCND2 OSER1 SNX5 INAFM2 TSLIG3A PURB PLPP5 EIF3B COTL1 STK38 RPS4X TPM1 FAR1
PCBD2 ZNF76 EHD1 ATP13A1 GDF15 TOX4

Link: https://pubchem.ncbi.nlm.nih.gov/compound/49850262
